Gene list: GSE182727 1 V 0 BUSULFAN MOUSE
Species: Mus musculus
Database: Enrichr library RummaGEO DrugPerturbations 2025
Study: GSE182727
Set type: genes differentially expressed after treatment with a drug or compound
Resource: https://rummageo.com/

Up-regulated or higher (479):
Tubgcp2, Pak6, Nfatc2, Rrm1, Mvb12b, Efnb2, Acsl6, Rhbdl3, Hpca, Nobox, Mrc1, F2r, Lynx1, Esrp1, Senp1, Runx3, Vim, Wwc1, Glb1l2, Eda2r, Mki67, Klhl14, Tmsb10, Dusp6, Ank1,
Cilk1, Fgf11, Sez6, Spock2, Lrp1, St8sia6, Kctd11, Fosb, Ckb, Slc48a1, Pola2, Xylt1, Kif21b, Scn7a, Cobll1, Dmrtb1, Ola1, Arg2, H1f1, Cd74, Mospd3, Icam1, Chrdl2, Casp8, F2rl1,
Dmd, Septin6, Emilin3, Rasgrp2, Txnrd1, Ramp2, Olfm1, Kcnh2, Ccng1, Tpx2, Mthfd1, Zfp385a, Pde4a, Plxdc2, Cdh2, Zfp518b, Prrx2, Serpine2, Plagl1, E2f2, Trim6, Arhgap9, Disp3, Prim1, Nid1,
Fam81a, Cbx5, Hs6st2, Atp6v0a1, Ppfibp2, Prrg3, Trib1, Nav1, Tle7, Bcl6b, Plekhh3, Gimap4, Slc7a1, Ank, H3c1, Gpm6a, Slc38a1, Tubb4b, Barx1, Map2, Pcdh1, Top2a, Clec4d, Gpr50, H1f2,
Ppfia3, Mpzl2, Cdk18, Itgav, H2ac1, Pmaip1, Capn2, Lrch4, Hmgb2, Nexmif, Atp8a1, Itpkb, Gli2, Gprc5a, Bcam, Fuca1, Scarb2, Obscn, Lig1, Ston2, Evpl, Spry4, Pias3, Gkn2, Parm1,
Cpe, Cntnap1, Haus2, Ace, Sox15, Fam171a1, Eng, Egr2, Vps25, Mideas, Ckap2l, Tyms, Zc3h12c, Adgrb1, Esrp2, Trim2, Alg13, Rasl11a, Gcnt4, Steap4, Gfra2, Cbx4, Mamld1, Ccnb1, Taf12,
Magee2, Hebp1, Pcna, Irs1, Rpl39, Mbnl3, Kif15, Elavl3, Mcc, Cast, Elfn2, Ptpre, Calm1, Zyx, Mcm4, Cpne7, Phyh, Arpc2, Arhgef26, Uncx, Ecel1, Limd2, Rcn2, Azgp1, Uhrf1,
Nr2f2, Rnf4, Trappc1, Lhx1, Aarsd1, Crlf1, Ptma, Cux1, Ugt8a, Ptprn, Zbed3, Rusf1, Slc16a9, Epcam, Dpagt1, Cep55, Lratd2, Psmc3ip, Sorbs2, Il17rd, Bhlhe40, Mcm2, Ptprn2, H2ax, Erbb3,
Cdc25a, Brinp2, Rp1, H3-4, Itga1, Ecm1, Slc23a2, Neil3, Drd5, Phlda1, Lrp5, Cdkn1a, Tpm4, Nasp, Ids, Dab1, Igf2, Ino80b, Cd81, Rap1gap2, Fer1l6, Cdc14a, Fcer1g, Cd3e, Fam111a,
Ccnd1, Csrp1, Cbfa2t3, Zfpm2, Il3, Bard1, Inhbb, H1f4, Cdk1, Dnmt1, Kif23, Tent5a, Grin3b, Arpc1b, Atp5pb, Tor3a, Fermt1, Pdlim2, Ano3, Bcat1, Tmem176a, Cdh3, Gdpd2, Unc79, Dll4,
Gnas, Tmem255a, Adgrl2, Plpbp, Tmc8, Hid1, Tfr2, Brpf3, Slit2, Hk2, Pclaf, Arhgap26, Bgn, Adam33, Arhgef5, Plxnb2, Cav1, Trim38, Epha2, Lrp8, Btg2, Plekhg3, Fmn1, Phf19, Hlf,
Ncapg2, Ccne1, Izumo4, Nckap1, Rgs11, Fgd6, Dmrt3, Zc3hav1, Ccdc80, Tk1, Pdgfra, Gpc3, Rhob, Zfp365, Ripor1, E2f8, Cited1, Ldhd, Slc1a1, Igfbp4, Ephb4, Ppp1r9b, Mme, Shisa6, Ass1,
Slco2a1, Plk2, Zc3hav1l, H3c13, Aif1l, Ascl2, Nedd9, Il17ra, Tmem59l, Tonsl, Rrm2, Ube2c, Epn3, Nrp1, Tgfbr2, Sohlh2, Mmp14, Ephb1, Galnt7, Mcm3, Etv5, Atad5, Plekha7, Colgalt1, Tmem9,
Arhgef10l, Eomes, Kdr, M1ap, Fbxo5, Myo18a, KIAA1217, Mgst1, Nuf2, Nxph4, Cpa2, Tob1, Carmil1, Gins1, Ticrr, Zfyve28, St3gal1, H1f0, Psd2, Gldc, Pax8, Egr3, Melk, Pcdh19, Pabir1,
Slc15a2, Elfn1, Rhpn2, Aspm, Kit, Abr, Dusp9, Chga, Nrip1, Gmip, Tipin, Sarm1, Arhgap11a, Rnf128, Dpysl4, Atp1b2, Abi3, Plxna4, Plaur, Dhfr, Cadm4, Timp1, Aurka, E2f7, Cpd,
Pfn1, Krcc1, Mest, Smarca2, Ncam1, Cyp2e1, Raver1, Ap5b1, Etv3, Fosl1, Pomp, Adgrb2, Uba2, Cpne2, Cox20, Rapgef3, Kif18b, Usp53, Ccnd2, Celf5, Itga5, Prelp, Ier3, Plcxd2, Prr11,
Inka2, Kif21a, Pacsin3, Mtnr1b, Trank1, Tfeb, Gfpt2, Dscc1, Mcm10, Adamts10, Azin2, Ergic1, Dlc1, Nckap1l, Upf3b, KIF4A, H3-3B, Mob3c, Nefm, H6pd, Nid2, Mtmr11, Clspn, Crmp1, Ppp2r2c,
Vamp2, Slc39a4, Plet1, Bsn, Ahnak, Pdgfa, Elavl2, Perp, Rbm44, Txn1, Fam234b, Smarcc2, Plk3, Ypel4, Cd63, Syne3, Tnfsf12, Notch1, Phlda3, Padi4, Faap24, Lbh, Arhgap31, S100a11, Cpt1a,
Rflnb, Baz1a, Birc5, Tcea3, Tex13b, Olfm2, Pip4k2c, Ccna2, Pvalb, Bin1, Rgs9bp, Gas2l3, Esco2, Stac2, Fam107b, Aldh1a3, Ptgr1, Ulk3, Syngr2, Nxnl2, Sack1d, Gpc4, Msn, Ankle1, Greb1,
Bank1, Espn, Mapk11, Adrb1

Down-regulated or lower (1097):
Aamp, Aasdhppt, Abca1, Abca13, Abcb6, Abcc8, Abcd2, Abcg1, Ablim1, Abraxas1, Acaa1a, Acaa2, Acaca, Acadm, Acot9, Actn1, Actn3, Adad2, Adam23, Adamts20, Adcy10, Adcyap1r1, Adgrv1, Adipor2, Adk,
Adss2, Afap1l2, Aff1, Aff3, Aff4, Agpat5, Ahi1, Ak6, Akr1a1, Akt3, Aldoc, Alg11, Alox12b, Alpl, Amer1, Amotl1, Anapc16, Ank3, Ankrd11, Ankrd12, Ankrd44, Ankrd45, Ankrd6, Anks1, Anpep,
Anxa11, Apba2, Appl1, Arhgap39, Arhgef15, Arhgef18, Arhgef3, Arid4b, Arl14epl, Arl4a, Armc9, Armcx1, Armcx4, Arrdc2, Art5, Asah1, Asb8, Aspg, Asphd2, Asxl3, Atad2b, Atcay, Atg14, Atg2a, Atg5,
Atoh8, Atosa, Atp1a1, Atp6v1b2, Atrip, Atxn3, Atxn7, B3galnt1, B3galt1, B3gnt7, Bach2, Bag6, Baiap2l1, Bambi, Bbx, Bcas3, Bcl6, Bcl7a, Bcorl1, Bcr, Bdkrb2, Bean1, Begain, Bend7, Bicc1,
Bicral, Birc2, Birc6, Blcap, Bltp1, Bmal1, Bnc2, Brca2, Brd1, Brdt, Bsdc1, C1qtnf12, Cacna1a, Cacna1d, Cacna1h, Cacnb3, Camk1d, Camk2n1, Camta1, Capn10, Capza2, Casc3, Cass4, Cbfa2t2, Cblb,
Cbx8, Ccdc141, Ccdc174, Ccdc18, Ccdc180, Ccdc6, Ccdc92b, Ccng2, Ccnjl, Ccnl1, Cd24a, Cd274, Cd276, Cd302, Cd55, Cdc25c, Cdc42bpb, Cdc42ep4, Cdh18, Cdip1, Cdk14, Cdk19, Cdk6, Cdk8, Cdkn1b,
Cdv3, Cebpa, Cebpg, Cecr2, Cela2a, Cenpv, Cep97, Cerk, Cers3, Cers6, Cetn2, Cetn3, Cfap20dc, Cfap418, Cfap47, Cfap53, Cfap74, Cftr, Chd1, Chd7, Chst10, Ciao2a, Ciao3, Clcn5, Cldn12,
Clic6, Clk1, Clmp, Cln3, Cmip, Cmklr1, Cmtm6, Cnot11, Cnot12, Cnot6l, Cnppd1, Cntn6, Col1a1, Col25a1, Col6a3, Col9a3, Commd10, Coprs, Coq10b, Cox6a2, Cpm, Cpz, Cracdl, Crbn, Crebrf,
Creg2, Crtc3, Crybg1, Cryzl1, Cspp1, Ctdsp2, Cthrc1, Ctns, Ctr9, Ctso, Cttnbp2, Ctxn3, Cul2, Cul4b, Cxcl12, Cxcl16, Cyp19a1, Cyp39a1, Cyp4v3, Daam1, Dapk2, Dbn1, Dbndd2, Dbx2, Dcaf6,
Dclk2, Dcps, Ddah1, Ddah2, Ddb1, Ddit4, Ddx25, Ddx43, Ddx5, Dedd2, Dennd4a, Dennd4b, Dennd4c, Dennd5b, Depdc7, Dexi, Dgkd, Dgki, Dhcr24, Dhcr7, Dhtkd1, Dhx35, Dhx40, Dicer1, Dipk1a,
Dkk3, Dlgap1, Dlgap4, Dlk2, Dmrt1, Dmrtc2, Dnaaf10, Dnaaf9, Dnah14, Dnah2, Dnah5, Dnase1l3, Dnd1, Dnmt3l, Dock3, Dock8, Dock9, Dpp8, Dpy19l3, Drc4, Dsel, Dst, Dstn, Dtna, Dtx3l,
Dusp10, Dync2h1, Dync2li1, Eeig1, Efcab10, Efcab3, Egr4, Ehmt2, Eif3e, Eif3f, Eif3h, Eif3l, Eif4ebp1, Eml2, Eml5, Enah, Enc1, Enox1, Entpd2, Epas1, Epb41l4a, Epb41l5, Epc1, Eppin, Erap1,
Erg, Esf1, Esr1, Ets1, Ets2, F11r, Faap20, Faf2, Fam117b, Fam13c, Fam217b, Fam241a, Fam241b, Fam3c, Fam76a, Fbxl2, Fbxo10, Fbxo3, Fbxo32, Fbxo40, Fbxo41, Fbxo47, Fbxw11, Fdft1, Fdps,
Fer, Fgd5, Fkbp6, Fli1, Fmnl2, Foxd1, Foxf1, Foxo1, Foxo3, Foxr1, Fras1, Frem1, Frg1, Fsd1, Fsd1l, Fut4, Fzd2, G6pc3, Gabbr1, Gan, Gapvd1, Gcnt2, Gcsh, Gins4, Gk5,
Glis3, Gnb4, Gns, Golgb1, Got2, Gpam, Gprasp1, Gprc5c, Gramd2b, Grik3, Grk3, Grsf1, Gsdme, Gtpbp2, H3-3A, Hadha, Hdac11, Hdac9, Heatr1, Hecw2, Heg1, Henmt1, Hes5, Hexa, Hexim2,
Hfm1, Higd2a, Hikeshi, Hip1, Hivep1, Hltf, Hmcn1, Hmgb1, Hmgn5, Hnrnpa1, Hnrnph2, Hnrnpul2, Hoxd8, Hrh1, Hs1bp3, Hs6st1, Hspa1a, Hydin, Iah1, Ica1, Idh1, Idnk, Ifih1, Ifngr2, Ifrd2,
Ift46, Igf1r, Igf2bp1, Igf2bp2, Igfbp6, Igsf11, Igsf3, Igsf8, Ikzf2, Il13ra1, Il20ra, Ina, Inpp4a, Insig2, Rif1, Irak3, Irf1, Irf2, Irs4, Irx2, Jmjd1c, Jmy, Jph3, Jtb, Jund,
Kank1, Kazn, Kbtbd8, Kcnb1, Elk1, Kcnj12, Kcnk5, Kcns1, Kcnt1, Kcp, Kctd18, Kctd20, Kdm3a, Kdm5b, Kdm7a, Kif26a, Kif5c, Kif6, Klc2, Klf11, Klf13, Klf3, Klf7, Klhdc3, Klhl12,
Klhl24, Klhl5, Kmt2c, Kmt2d, Kpnb1, Ksr1, Ksr2, Lamb1, Laptm4a, Large2, Lbhd2, Ldlrad3, Letm2, Lgals2, Lgmn, Lhfpl2, Lifr, Lima1, Lin28a, Lingo2, Lmbr1l, Lonrf2, Lpcat1, Lrig2, Lrp6,
Lrrc28, Ltbp1, Ly6g6c, Ly75, Lzts2, Macroh2a1, Mael, Magt1, Maml3, Map1lc3b, Map3k15, Map3k5, Mapk3, Mapk4, Mapk8ip1, Mapkapk5, Marchf8, Mat2b, Matcap2, Matn4, Mbnl1, Mbnl2, Mbtd1, Mdn1, Memo1,
Mfap3, Mfng, Mfsd1, Mfsd2a, Mga, Mgarp, Mgmt, Mgrn1, Mgst2, Mib1, Micu1, Mlc1, Mon1a, Morc1, Mosmo, Mov10, Mov10l1, Mpc2, Mrgbp, Mrpl14, Mrpl23, Msi2, Mtch1, Mtf2, Mtr,
Mtres1, Mtrf1, Muc20, Mvd, Mxi1, Mybl1, Mycl, Mycn, Mynn, Myo15a, Nmi, Myo7a, Myom1, Naa15, Nab1, Nae1, Nanos3, Napg, Nbeal1, Nckap1, Ndrg4, Ndufb11, Ndufv3, Neb, Nedd4l,
Nefh, Negr1, Neil2, Nek9, Nemp1, Neurod1, Neurog3, Nfasc, Nfat5, Nfib, Nhlrc1, Nkx3-1, Nlgn3, Nos1ap, Npdc1, Npepps, Nphs2, Nptn, Nptx1, Nr2e1, Nrep, Nsmaf, Nt5c2, Nub1, Nucb2,
Nup107, Ogfr, Ogfrl1, Ogn, Ogt, Olfml2b, Omg, Onecut2, Ophn1, Optc, Osbpl1a, Osbpl3, Osbpl6, Osbpl9, Oser1, Otud1, Otud3, Otud5, Otud7a, Pabpc4l, Pacsin1, Paip2, Palm, Pals1, Pag1,
Paqr4, Paqr8, Pard3, Parp10, Parp14, Parp4, Parp6, Parp8, Parp9, Pbx1, Pcgf6, Pcmt1, Pcmtd1, Pcmtd2, Pcp4, Pcsk4, Pdcd10, Pdcd4, Pde4c, Pdia5, Pdlim7, Pdp1, Pdzd2, Peg10, Peli2,
Pex13, Pex19, Pfdn5, Pgap1, Pgd, Pgm2l1, Phf13, Phf20, Phf21a, Phka1, Phlda2, Phtf2, Pi4k2b, Pik3c3, Pik3cd, Pik3r1, Pik3r3, Pik3r6, Pim1, Pip4k2b, Piwil2, Piwil4, Pla2g7, Plcg2, Plcl1,
Plec, Plekha1, Plekha5, Plekhf2, Plekhh2, Plekhm1, Plgrkt, Plxnb1, Pm20d2, Pnldc1, Pnma5, Pnpo, Pnrc1, Pola1, Polq, Pou2f2, Pou3f2, Pou6f1, Ppp1cb, Ppp1r3c, Ppp1r9a, Mbp, Prkaa1, Prkab2, Prkcz,
Prkdc, Prmt2, Prpf39, Prrt2, Prtg, Psma2, Psma8, Psmb10, Psmd7, Psme2, Ptbp3, Ptch1, Ptges3, Ptov1, Purg, Pxt1, Pygl, Rab36, Rab3a, Rab8b, Rack1, Ramp3, Rangrf, Rap1b, Rapgef5,
Rarg, Rasgef1b, Rasl12, Rassf3, Rb1, Rbak, Rbbp6, Rbck1, Rbm20, Rbm43, Rbm48, Rbms1, Rbms2, Rc3h1, Rcan1, Rcn1, Rcor1, Rcor2, Relb, Reln, Retreg2, Rfx3, Rfx8, Rgma, Rhebl1, Rhobtb1,
Rhpn1, Rictor, Rimkla, Rin2, Ripk4, Rnf111, Rnf17, Rnf180, Rnf212, Rnf213, Rnf227, Rnf6, Rnh1, Rorc, Rpl13a, Rpl17, Rpl18, Rpl18a, Rpl22l1, Rpl23, Rpl23a, Rpl30, Rpl35, Rpl6, Rprd2,
Rps11, Rps14, Rps20, Rps24, Rps27a, Rps4x, Rps5, Rps6, Rps7, Rrad, Rragb, Rragd, Rrp9, Rspo4, Rsrp1, Rtcb, Rtn1, Rwdd4a, Sacs, Sall1, Samhd1, Sarnp, Sash1, Sbds, Sbk1,
Sbspon, Scamp1, Scaper, Sccpdh, Scml1, Scn10a, Scnn1a, Sdc4, Sdk2, Sec11c, Selenoi, Selenok, Selenop, Sema6d, Sepsecs, Septin3, Serinc5, Serpinb2, Sertad4, Sesn1, Sesn3, Setd3, Setd7, Setx, Sez6l,
Sfrp1, Sfxn1, Sgip1, Sgk1, Sgk3, Sgtb, Sh3bp4, Sh3d19, Sh3yl1, Shcbp1l, Shoc1, Siae, Sinhcaf, Sir2l1, Siva1, Six1, Six2, Six4, Ski, Slc12a6, Slc1a2, Slc22a16, Slc22a4, Slc24a3, Slc25a27,
Slc25a31, Slc25a32, Slc26a5, Slc27a3, Slc2a1, Slc2a12, Slc35b4, Slc35f3, Slc38a2, Slc38a4, Slc38a7, Slc39a6, Slc41a2, Slc44a2, Slc4a11, Slc4a4, Slc4a7, Slc4a8, Slc5a1, Slc6a6, Slit3, Smad3, Smagp, Smarcad1, Smchd1,
Smg1, Smim13, Smndc1, Smpdl3b, Smyd3, Snai1, Snapc1, Snd1, Snrpa1, Snrpe, Sntg2, Snx33, Sohlh1, Sorbs1, Sox10, Sox4, Sp4, Spg21, Spire1, Spns1, Spo11, Spocd1, Srd5a1, Srebf2, Srek1,
Srgap1, Srpk2, Srsf1, Ssbp1, Ssh1, Ssu72, Ssx2ip, St6galnac3, St6galnac4, St6galnac6, St8sia3, Stard13, Stat1, Stat2, Stau1, Stk25, Stk31, Stox2, Strn, Stx1a, Stx2, Stx3, Stx6, Stx7, Sucla2,
Suds3, Sugt1, Sulf1, Supt20, Supt6, Susd1, Susd4, Sv2c, Swap70, Syce1l, Syn2, Synj2, Synm, Synrg, Syt1, Syt16, Syt17, Taf7l, Tanc1, Tapbp, Tapbpl, Tasor2, Tbc1d2b, Tbc1d30, Tbc1d32,
Tbcd, Tbpl1, Tbx20, Tcf7l2, Tcp11l2, Tdp2, Tdrd1, Tdrd5, Tead2, Tenm2, Tenm3, Tenm4, Tent4a, Tet3, Tfap2c, Tfdp2, Tgfbr3, Tgif1, Themis2, Thsd4, Tiprl, Tjap1, Tm6sf1, Tmbim6, Tmcc3,
Tmco6, Tmem106c, Tmem120b, Tmem130, Tmem161a, Tmem218, Tmem229b, Tmem231, Tmem44, Tmem63c, Tmem68, Tmprss5, Tmtc4, Tnik, Tnks2, Tnrc18, Tnrc6b, Tns2, Tns3, Tor1aip2, Tpbg, Trib3, Trim21, Trim71, Trip12,
Tro, Trpv4, Trrap, Tsc1, Tsen2, Tsn, Tspan33, Tspyl2, Ttc23, Ttc3, Ttc33, Ttc34, Ttc38, Ttll4, Ttn, Ttyh2, Tubb4a, Tulp3, Txndc16, Txnip, Tyro3, Ubac2, Ubald1, Ube2b, Ube2d1,
Ube2h, Ube2n, Ube2r2, Ube4b, Ubqln1, Ubr4, Ubxn2a, Uchl1, Ugcg, Uggt2, Upf2, Upp1, Uqcc3, Usf1, Ush2a, Usp10, Usp14, Usp28, Usp4, Usp48, Usp9x, Utf1, Vav2, Vcpkmt, Vps26a,
Vps8, Vwa2, Wasf3, Wdfy1, Wdr19, Wdr24, Wdr26, Wdr37, Wdr59, Wdtc1, Wee2, Wipi1, Wnk3, Wrnip1, Wsb2, Wscd2, Xpo5, Xpot, Xrn1, Ypel2, Ypel3, Ythdc1, Zbtb16, Zbtb20, Zbtb32,
Zbtb37, Zbtb38, Zbtb43, Zbtb44, Zbtb46, Zc3h12b, Zcchc12, Zcchc14, Zcchc7, Zcwpw1, Zdhhc20, Zdhhc23, Zfand5, Zfp128, Zfp260, Zfp329, Zfp354c, Zfp37, Zfp382, Zfp451, Zfp462, Zfp516, Zfp521, Zfp639, Zfp647,
Zfp667, Zfp710, Zfyve1, Zic2, Zkscan14, Zkscan8, Zmat5, Zmym1, Zmym3, Zmynd8, ZNF184, ZNF189, ZNF248, ZNF25, ZNF292, ZNF444, ZNF597, Zranb1, Zscan18, Zscan30, Zswim1
